Organism: Homo sapiens
Source: Enrichr library LINCS L1000 Chem Pert
Set type: genes differentially expressed after treatment with a drug or compound
Resource: https://clue.io/

Up-regulated or higher (128):
ABR ACAA2 ACOX1 ADH5 AKAP1 AKAP10 AKR1C2 ALAS1 ALDH18A1 ALDH7A1 ANKRA2 APBA1 APLP1 APOE ARHGAP11A ARHGAP28 ARID1A ARIH1 ARL4C ARRB2 ASMTL ATAD2 ATMIN ATP6V0A1 ATXN2L
B9D2 BAX BICC1 BIRC2 BMP10 BTF3P11 C11orf71 C1orf35 CA12 CALCRL CAPN9 CAT CCDC144A CCDC59 CCKBR CCNA1 CCNA2 CD33 CD3E CEP68 CEP85 CLDN15 CLEC4A CLU CMPK1
COCH COL4A3 COPS7B COPS8 CPN2 CPNE6 CREG1 CRH CSF2RA CSNK2A1 CTBP1 CUL4A CUL4B CYP51A1 DAPK1 DCLK1 DECR2 DHRS12 DICER1 DMWD DNAH3 DNMT3L DRD1 DSG2 ELK1
EPOR FBXO24 FOXO4 GADD45A GHR GNAI3 GTF2H3 GULP1 HERC6 HMOX2 HSPH1 HTR5A IGHM IKBKB IKBKE ILK ISOC1 ITFG1 ITGAE ITPR2 KIAA0753 KIR3DL1 KIT MAP3K4 MCOLN1
MELK MIA2 MLLT11 NOTCH1 PAX8 PGM1 PKLR PLS1 POU3F2 PPBP PRCP PRKG1 PROS1 RAB3GAP2 RELB RFPL2 RMC1 RNH1 SDHAF3 SLC14A2 SLC17A7 STK10 TEDC2 TRIM2 ZNF586
ZNF862 ZNF91 ZSCAN32

Down-regulated or lower (89):
- EIF4A1 (eukaryotic translation initiation factor 4A1)
- BLZF1 (basic leucine zipper nuclear factor 1)
- KBTBD2 (kelch repeat and BTB domain containing 2)
- RFX5 (regulatory factor X5)
- LILRB3 (leukocyte immunoglobulin like receptor B3)
- CHN2 (chimerin 2)
- FGA (fibrinogen alpha chain)
- OR7C1 (olfactory receptor family 7 subfamily C member 1)
- DIP2C (DIP2 acetate--CoA ligase C (putative))
- ARHGAP25 (Rho GTPase activating protein 25)
- BUB1B (BUB1 mitotic checkpoint serine/threonine kinase B)
- SQSTM1 (sequestosome 1)
- TUBB6 (tubulin beta 6 class V)
- HILPDA (hypoxia inducible lipid droplet associated)
- FAM149B1 (family with sequence similarity 149 member B1)
- CUL9 (cullin 9)
- FBXO42 (F-box protein 42)
- CTRL (chymotrypsin like)
- IL16 (interleukin 16)
- OR2W1 (olfactory receptor family 2 subfamily W member 1)
- CISD1 (CDGSH iron sulfur domain 1)
- PCM1 (pericentriolar material 1)
- FEV (FEV transcription factor, ETS family member)
- SNU13 (small nuclear ribonucleoprotein 13)
- GARRE1 (granule associated Rac and RHOG effector 1)
- NRP2 (neuropilin 2)
- DLGAP4 (DLG associated protein 4)
- IFNA2 (interferon alpha 2)
- HFE (homeostatic iron regulator)
- CASKIN2 (CASK interacting protein 2)
- MYO1F (myosin IF)
- FZD1 (frizzled class receptor 1)
- KCNJ12 (potassium inwardly rectifying channel subfamily J member 12)
- CCNH (cyclin H)
- ALX3 (ALX homeobox 3)
- FHL2 (four and a half LIM domains 2)
- APOBEC3G (apolipoprotein B mRNA editing enzyme catalytic subunit 3G)
- GATA1 (GATA binding protein 1)
- ASGR1 (asialoglycoprotein receptor 1)
- JPT2 (Jupiter microtubule associated homolog 2)
- ADRA1A (adrenoceptor alpha 1A)
- FXYD7 (FXYD domain containing ion transport regulator 7)
- HINT1 (histidine triad nucleotide binding protein 1)
- GNG11 (G protein subunit gamma 11)
- CDC42EP2 (CDC42 effector protein 2)
- DSP (desmoplakin)
- DCLK2 (doublecortin like kinase 2)
- NRAS (NRAS proto-oncogene, GTPase)
- CHL1 (cell adhesion molecule L1 like)
- PMP22 (peripheral myelin protein 22)
- FBLN2 (fibulin 2)
- NUSAP1 (nucleolar and spindle associated protein 1)
- GPR137 (G protein-coupled receptor 137)
- RPAP1 (RNA polymerase II associated protein 1)
- ZNF148 (zinc finger protein 148)
- PUS7L (pseudouridine synthase 7 like)
- CYTH1 (cytohesin 1)
- TMCO1 (transmembrane and coiled-coil domains 1)
- CDKN1C (cyclin dependent kinase inhibitor 1C)
- DMAC2L (distal membrane arm assembly component 2 like)
- DDX3X (DEAD-box helicase 3 X-linked)
- IQSEC3 (IQ motif and Sec7 domain ArfGEF 3)
- SMNDC1 (survival motor neuron domain containing 1)
- DHX34 (DExH-box helicase 34)
- BHLHE41 (basic helix-loop-helix family member e41)
- ARID4B (AT-rich interaction domain 4B)
- CRIM1 (cysteine rich transmembrane BMP regulator 1)
- DPP6 (dipeptidyl peptidase like 6)
- HS6ST1 (heparan sulfate 6-O-sulfotransferase 1)
- SH3BP5 (SH3 domain binding protein 5)
- CLDN7 (claudin 7)
- GAL (galanin and GMAP prepropeptide)
- FAM153A (family with sequence similarity 153 member A)
- FAM234B (family with sequence similarity 234 member B)
- USP14 (ubiquitin specific peptidase 14)
- BAZ2A (bromodomain adjacent to zinc finger domain 2A)
- FBXO28 (F-box protein 28)
- KCND3 (potassium voltage-gated channel subfamily D member 3)
- H3C8 (H3 clustered histone 8)
- BAHCC1 (BAH domain and coiled-coil containing 1)
- STAT5B (signal transducer and activator of transcription 5B)
- GOLPH3 (golgi phosphoprotein 3)
- HSPA1A (heat shock protein family A (Hsp70) member 1A)
- CD6 (CD6 molecule)
- NMT1 (N-myristoyltransferase 1)
- ARID5B (AT-rich interaction domain 5B)
- CEP57 (centrosomal protein 57)
- MST1R (macrophage stimulating 1 receptor)
- CTRB2 (chymotrypsinogen B2)

Set: CPC005 HT29 6H-vorinostat-10.0
